# SMURF2

Organism: Homo sapiens
Source: Harmonizome dataset CM4AI KOLF21J CRISPRi Gene Perturbation Atlas
Set type: gene perturbation
Association: gene-gene perturbation associations by differential expression of gene A following perturbation of gene B
Measurement: gene expression by RNA-seq

SMAD specific E3 ubiquitin protein ligase 2.  (NCBI Entrez Gene Database, 64750)

Increased expression (279):
RGS22 PRTN3 IL23A PRPH2 NUTM1 KCNJ8 BLNK S1PR1 SVOP ICAM5 C5orf46 NLRP7 SGMS2 KCND1 PDE1C MST1R DHDH MGAM MYH3 RXFP1 PVRIG HORMAD2 PSMB9 PUS10 GDNF
DNAJC5G COL6A3 PARP3 TRIM10 NXPH3 CYP2E1 ARHGDIG FAM90A26 SYCP1 PTX3 GPR52 TMPRSS11F OR1I1 KNG1 GNLY ABCC2 INHBC CD96 PLEKHG7 GLUD2 LRRC56 OPRL1 GABRA4 KCNRG GCKR
ABCG5 ABCG4 UBA7 NPIPA2 SPINK14 HYPK B3GNT8 XCL2 GMFG GFRA3 RALYL MBLAC1 SSTR1 TBX15 LMO1 AADACL3 PRKAB2 ARHGAP36 EPHX4 PRX B3GNT3 EPCIP ALX1 ADGRG7 RHCE
SPRR2F FIMP1 PKD2L1 SMPX LOC124903317 MYPN PCP4L1 SPATA22 SMTNL2 GPR35 CATSPERH DNAAF19 LOC122526780 SMIM43 SMIM31 SEPTIN12 TERB1 CCDC187 AJM1 CPHXL2 HEXD FYB1 MELTF VSIG8 CSAG3
NR1I2 PSAPL1 ZSWIM3 NXPE4 IRF7 TFPI PCDHB10 PTPRH IL15RA ATP13A4 ELAVL4 OR2A25 CXCL14 SIM2 CCDC42 PRG4 PCDHGC3 SHC4 TIMD4 IL1R2 PTCHD3 CSN2 GLIPR1L1 CCR9 RASAL3
PLEKHD1 USH1G ASTL GTF2A1L ANKRD33 PTGDS FZD9 P2RX1 F2RL3 DNAJC22 CALML5 POU3F2 EPX KLK5 SLC51B PRAP1 CD86 SST IFI35 ZFP92 AMER2 COL17A1 PCDHGA4 RAD51AP2 ABCG8
ZNF547 LRRIQ3 C11orf91 COL21A1 HCRT OXGR1 CST7 TMEM132E OLFML1 PDCD1 TCF21 CAGE1 PLA2G4E FAM209B GABRR1 MBOAT4 NIPAL4 EFCAB3 PPP1R3G APLNR STEAP2 POU4F3 ADCY4 CHRNA10 SLC22A7
SERTM1 PRR22 ITIH6 SRD5A2 GOLGA8R MPDU1 FAM181B CFP CHRNB3 MRC1 BRDT GAD1 RASA4 TYR ZC2HC1B TPPP3 ACADL ICAM4 AMN GCSAML TH PADI1 SPEF2 ZNF750 RHOJ
CLUL1 CNTN2 ACRBP MOS DND1 NT5C1B SCNN1D TGFBRAP1 NXT1 SNAPC2 ORAI2 COL24A1 DEDD2 TCTN2 CFAP90 RFX8 BTN3A2 CCDC86 CENPI DLD SIVA1 ZNF404 RGPD1 MACROH2A1 DTX3
SCN5A RFX5 FBL MED10 SEMA6B CXADR SCARA5 MUC19 SUSD4 ADAMTS18 CGRRF1 NECAB1 STMN2 MRPL10 VOPP1 TMEM94 KEL ST8SIA5 OGG1 ARHGEF4 AKAP1 DRAM1 PURA GTF2H1 ZNF821
RPS28 USP48 ZNF354C SNURF RPLP1 PLEKHA3 FBRSL1 FECH CD302 MN1 FCHSD1 COL5A2 ARHGAP17 PDCD6 SLC44A1 PSMD4 INSYN2A POLD4 EFCAB6 PAN2 ERVMER34-1 WDR45B LPCAT4 SLC37A3 INTS6
CHD1 EIF4EBP3 OR2F1 LSM8

Decreased expression (113):
- MXD3 (MAX dimerization protein 3)
- CIART (circadian associated repressor of transcription)
- CYP46A1 (cytochrome P450 family 46 subfamily A member 1)
- RGL4 (ral guanine nucleotide dissociation stimulator like 4)
- CAPN11 (calpain 11)
- HEYL (hes related family bHLH transcription factor with YRPW motif like)
- PILRA (paired immunoglobin like type 2 receptor alpha)
- ANO1 (anoctamin 1)
- B3GAT2 (beta-1,3-glucuronyltransferase 2)
- DENND1B (DENN domain containing 1B)
- LINGO2 (leucine rich repeat and Ig domain containing 2)
- CACFD1 (calcium channel flower domain containing 1)
- P4HA3 (prolyl 4-hydroxylase subunit alpha 3)
- SRPX (sushi repeat containing protein X-linked)
- DNAH17 (dynein axonemal heavy chain 17)
- PRKG2 (protein kinase cGMP-dependent 2)
- ZNF628 (zinc finger protein 628)
- MANSC1 (MANSC domain containing 1)
- ZNF680 (zinc finger protein 680)
- SLC14A2 (solute carrier family 14 member 2)
- RGPD8 (RANBP2 like and GRIP domain containing 8)
- YY2 (YY2 transcription factor)
- CCDC194 (coiled-coil domain containing 194)
- PSMA8 (proteasome 20S subunit alpha 8)
- SMCO2 (single-pass membrane protein with coiled-coil domains 2)
- TMEM221 (transmembrane protein 221)
- ANGPTL7 (angiopoietin like 7)
- KCNK10 (potassium two pore domain channel subfamily K member 10)
- GFAP (glial fibrillary acidic protein)
- SLC10A1 (solute carrier family 10 member 1)
- PRR4 (proline rich 4)
- STYK1 (STY kinase 1)
- CIDEB (cell death inducing DFFA like effector b)
- ERVFRD-1 (endogenous retrovirus group FRD member 1, envelope)
- VEGFD (vascular endothelial growth factor D)
- ZC3H11A (zinc finger CCCH-type containing 11A)
- CTRL (chymotrypsin like)
- INSYN1 (inhibitory synaptic factor 1)
- IGFL4 (IGF like family member 4)
- DRICH1 (aspartate rich 1)
- CIMAP3 (ciliary microtubule associated protein 3)
- C17orf107 (chromosome 17 open reading frame 107)
- AMIGO2 (adhesion molecule with Ig like domain 2)
- FNDC5 (fibronectin type III domain containing 5)
- GCOM1 (GCOM1, MYZAP-POLR2M combined locus)
- GET4 (guided entry of tail-anchored proteins factor 4)
- CBX4 (chromobox 4)
- SEZ6L (seizure related 6 homolog like)
- MEIS2 (Meis homeobox 2)
- CRYBA4 (crystallin beta A4)
- ITGA11 (integrin subunit alpha 11)
- HLA-DOB (major histocompatibility complex, class II, DO beta)
- CCDC183 (coiled-coil domain containing 183)
- MCTS1 (MCTS1 re-initiation and release factor)
- WNT5B (Wnt family member 5B)
- ATP6V0E2 (ATPase H+ transporting V0 subunit e2)
- ADCK2 (aarF domain containing kinase 2)
- MPP2 (MAGUK p55 scaffold protein 2)
- NT5C3A (5'-nucleotidase, cytosolic IIIA)
- NUDCD2 (NudC domain containing 2)
- CD81 (CD81 molecule)
- HEMK1 (HemK methyltransferase 1, mitochondrial release factors N(5)-glutamine)
- BSG (basigin (Ok blood group))
- NIT1 (nitrilase 1)
- CCL28 (C-C motif chemokine ligand 28)
- SLC25A27 (solute carrier family 25 member 27)
- MKRN1 (makorin ring finger protein 1)
- DOLK (dolichol kinase)
- CGN (cingulin)
- ENTREP2 (endosomal transmembrane epsin interactor 2)
- ARID1B (AT-rich interaction domain 1B)
- CARMIL2 (capping protein regulator and myosin 1 linker 2)
- PHKA2 (phosphorylase kinase regulatory subunit alpha 2)
- KLC3 (kinesin light chain 3)
- SHROOM1 (shroom family member 1)
- NOXA1 (NADPH oxidase activator 1)
- MAOB (monoamine oxidase B)
- CRISPLD2 (cysteine rich secretory protein LCCL domain containing 2)
- WWC1 (WW and C2 domain containing 1)
- AP1S2 (adaptor related protein complex 1 subunit sigma 2)
- PANK1 (pantothenate kinase 1)
- PAK2 (p21 (RAC1) activated kinase 2)
- CTDNEP1 (CTD nuclear envelope phosphatase 1)
- UQCC6 (ubiquinol-cytochrome c reductase complex assembly factor 6)
- SNX9 (sorting nexin 9)
- ATP23 (ATP23 metallopeptidase and ATP synthase assembly factor homolog)
- PBLD (phenazine biosynthesis like protein domain containing)
- LRP1 (LDL receptor related protein 1)
- TSSK3 (testis specific serine kinase 3)
- PNPLA5 (patatin like domain 5, triacylglycerol lipase)
- SMARCA2 (SWI/SNF related BAF chromatin remodeling complex subunit ATPase 2)
- RYR1 (ryanodine receptor 1)
- QSER1 (glutamine and serine rich 1)
- TMC4 (transmembrane channel like 4)
- SAMD4B (sterile alpha motif domain containing 4B)
- ZC4H2 (zinc finger C4H2-type containing)
- H1-2 (H1.2 linker histone, cluster member)
- KATNA1 (katanin catalytic subunit A1)
- CSPG5 (chondroitin sulfate proteoglycan 5)
- KRTCAP3 (keratinocyte associated protein 3)
- ZNF805 (zinc finger protein 805)
- FANCM (FA complementation group M)
- MANF (mesencephalic astrocyte derived neurotrophic factor)
- H2AC14 (H2A clustered histone 14)
- RAD54L2 (RAD54 like 2)
- NHERF2 (NHERF family PDZ scaffold protein 2)
- GEMIN7 (gem nuclear organelle associated protein 7)
- CSNK1D (casein kinase 1 delta)
- PARD3 (par-3 family cell polarity regulator)
- C2orf42 (chromosome 2 open reading frame 42)
- TMCC2 (transmembrane and coiled-coil domain family 2)
- SIX4 (SIX homeobox 4)
- LRMDA (leucine rich melanocyte differentiation associated)
